Organism: Homo sapiens
Source: Enrichr library LINCS L1000 Chem Pert
Set type: genes differentially expressed after treatment with a drug or compound
Resource: https://clue.io/

Up-regulated or higher (54):
WASHC3 TM4SF1 HSD17B11 RITA1 DICER1 UBQLN2 CALU VWA7 FERRY3 PREPL CLDN7 CTBP2 PHGDH TCERG1 PHKB FBXL12 TBC1D1 HSPH1 NOS3 MVB12B SSBP2 ZNF586 MELK CACNA1D GYS1
RBM15B DTNA ASRGL1 ABCA1 PTK2B LSM14A MAP3K7 C5 PKP3 BTBD8 ERG ALDH3A2 ERLIN1 HBB NOX4 UBR7 SLC27A3 CDHR1 CTF1 CEP97 SH3BP5 JPT2 IGHM ADH5 HSP90B1
CCL25 PRPF18 HAVCR1 CHMP1B

Down-regulated or lower (87):
- ATP6V0C (ATPase H+ transporting V0 subunit c)
- KIFBP (kinesin family binding protein)
- AMPH (amphiphysin)
- ZNHIT2 (zinc finger HIT-type containing 2)
- SGF29 (SAGA complex associated factor 29)
- ADRA1A (adrenoceptor alpha 1A)
- DSP (desmoplakin)
- CD80 (CD80 molecule)
- ALOX5AP (arachidonate 5-lipoxygenase activating protein)
- RECK (reversion inducing cysteine rich protein with kazal motifs)
- ATXN7L1 (ataxin 7 like 1)
- ELK4 (ETS transcription factor ELK4)
- CMA1 (chymase 1)
- HLA-DRA (major histocompatibility complex, class II, DR alpha)
- FYN (FYN proto-oncogene, Src family tyrosine kinase)
- HHEX (hematopoietically expressed homeobox)
- RASA1 (RAS p21 protein activator 1)
- ABCF3 (ATP binding cassette subfamily F member 3)
- ALDH6A1 (aldehyde dehydrogenase 6 family member A1)
- ANPEP (alanyl aminopeptidase, membrane)
- STAT5B (signal transducer and activator of transcription 5B)
- CHML (CHM like Rab escort protein)
- ASGR2 (asialoglycoprotein receptor 2)
- NTRK2 (neurotrophic receptor tyrosine kinase 2)
- DNAJB1 (DnaJ heat shock protein family (Hsp40) member B1)
- ZSCAN18 (zinc finger and SCAN domain containing 18)
- CCL18 (C-C motif chemokine ligand 18)
- APOC4 (apolipoprotein C4)
- ZNHIT6 (zinc finger HIT-type containing 6)
- OPLAH (5-oxoprolinase, ATP-hydrolysing)
- RAP1GAP (RAP1 GTPase activating protein)
- FAM184A (family with sequence similarity 184 member A)
- BUB1 (BUB1 mitotic checkpoint serine/threonine kinase)
- CYP3A43 (cytochrome P450 family 3 subfamily A member 43)
- NOL3 (nucleolar protein 3)
- RAB27A (RAB27A, member RAS oncogene family)
- MAPKAPK2 (MAPK activated protein kinase 2)
- ZNF783 (zinc finger protein 783)
- EBP (EBP cholestenol delta-isomerase)
- ELAVL4 (ELAV like RNA binding protein 4)
- DAXX (death domain associated protein)
- CSPG4 (chondroitin sulfate proteoglycan 4)
- FPGS (folylpolyglutamate synthase)
- ATXN1 (ataxin 1)
- CHKA (choline kinase alpha)
- LINC01565 (long independently transcribed non-coding RNA 1565)
- RASGRF1 (Ras protein specific guanine nucleotide releasing factor 1)
- DNAH3 (dynein axonemal heavy chain 3)
- CPOX (coproporphyrinogen oxidase)
- CCNC (cyclin C)
- KIT (KIT proto-oncogene, receptor tyrosine kinase)
- CRYZ (crystallin zeta)
- ITCH (itchy E3 ubiquitin protein ligase)
- CNTNAP1 (contactin associated protein 1)
- DKC1 (dyskerin pseudouridine synthase 1)
- NRSN2 (neurensin 2)
- CUL4B (cullin 4B)
- ABHD5 (abhydrolase domain containing 5, lysophosphatidic acid acyltransferase)
- IKBKB (inhibitor of nuclear factor kappa B kinase subunit beta)
- ATF5 (activating transcription factor 5)
- NOX1 (NADPH oxidase 1)
- IL16 (interleukin 16)
- DUSP22 (dual specificity phosphatase 22)
- CDH2 (cadherin 2)
- ARFGAP1 (ARF GTPase activating protein 1)
- DDX3X (DEAD-box helicase 3 X-linked)
- NUS1P3 (NUS1 pseudogene 3)
- CD14 (CD14 molecule)
- C14orf93 (chromosome 14 open reading frame 93)
- HBS1L (HBS1 like translational GTPase)
- ATRX (ATRX chromatin remodeler)
- ZSCAN12 (zinc finger and SCAN domain containing 12)
- CHRNG (cholinergic receptor nicotinic gamma subunit)
- RAB11FIP2 (RAB11 family interacting protein 2)
- LHCGR (luteinizing hormone/choriogonadotropin receptor)
- ZNF79 (zinc finger protein 79)
- COL8A1 (collagen type VIII alpha 1 chain)
- BRD4 (bromodomain containing 4)
- DENR (density regulated re-initiation and release factor)
- GPAA1 (glycosylphosphatidylinositol anchor attachment 1)
- TJP1 (tight junction protein 1)
- NFIB (nuclear factor I B)
- CTAGE11P (CTAGE family member 11, pseudogene)
- DHRS2 (dehydrogenase/reductase 2)
- ARPC3 (actin related protein 2/3 complex subunit 3)
- ZSCAN2 (zinc finger and SCAN domain containing 2)
- CMPK1 (cytidine/uridine monophosphate kinase 1)

Set: CPC006 LOVO 6H-b675700.cdx-0.04
